Gene set: Candidate Estrogen-Related Gamma Errγ GSE122805 1
Species: Mus musculus
Database: Enrichr library RNAseq Automatic GEO Signatures Mouse
Study: GSE122805
Set type: genes differentially expressed between conditions of a GEO RNA-seq study

Up-regulated or higher (250):
1700030K09Rik, 1700088E04Rik, 2310030G06Rik, 6430548M08Rik, A530084C06RIK, Acbd4, Actl7b, Akip1, Aldh4a1, Amh, Ankrd13d, Ankrd23, Ankrd9, Anks6, Ap3m1-ps, Apol6, Arhgap33, Arhgef10l, Arhgef4, Arvcf, Arxes2, Atp6v0e2, AW822252, B4galnt1, Bambi,
Bicra, Blcap, Cables1, Card19, Cbx6, Cdh15, Cdh3, Cdkn1a, Cdpf1, Cenpb, Ces5a, Cfap418, Chst12, Cirbp, Cldn34c1, Col16a1, Coq4, Coq8a, Cpped1, Cpt1c, Cux2, D16Ertd472e, D3Ertd751e, Dact3, Def6,
Dglucy, Dhrs7l, Dlk2, Dnlz, Dpf1, Dpm1, Dynlt1f, E130208F15Rik, Ebf4, Eda2r, Efna1, Efna3, Elfn2, Eln, Elovl6, Endog, Ephx1, Esrra, Esrrg, Fam171a2, Fbf1, Fbxl21, Foxo6, Fsd1, Fzd2,
Galr2, Gas1, Gatd3a, Gde1, Gdf1, Gdf15, Gm11353, Gm13889, Gm14278, Gm15039, Gm15042, Gm15470, GM15662, GM17349, GM17661, Gm18833, Gm20683, Gm28047, Gm28778, Gm38358, Gm45208, Gm5641, Gm6062, Gm6485, Gm6807,
Gm8498, Gm8730, Gmfg-ps, Gnb5, Gorasp1, Got1l1, Gpr146, Grhpr, Grin3b, Grip2, H1f0, H2ac25, H3c3, Hacl2, Hes6, Hexim1, Hexim2, Hk1, Hoxb13, Hrh3, Id2, Idi1-ps2, Il11ra1, Inka2, Inpp5d,
Itgb4, Kcnh2, Kcnh3, Kcnj9, Kcnk4, Khk, Kifc2, Kifc3, Lipo3, Lmtk3, Sap25, Lrfn1, Lrrc8e, Lrsam1, Ltk, Man1c1, Map3k4, Marveld1, Maz, Mbd6, Mcrip2, Mier2, Mocs1, Mon1a, Mpv17l2,
Mrnip, Mtfr1l, Mtss2, Mtus2, Mvd, Mxd4, Nanos3, Nectin1, Nhej1, Nkd1, Nkpd1, Npepl1, Nr1d1, Nr1h3, Nt5dc2, Ntpcr, Orai1, Oxa1l, Panx2, Paqr6, Pheta1, Phlda3, Phospho1, Pi16, Pik3ip1,
Pip5kl1, Pla2g12a, Pmm1, Pnkd, Pnpla6, Polr2i, Ppfia4, Prxl2b, Psca, Ptger1, Pgf, Ptpn14, Ptpn23, Pyroxd2, Rad21l, Rbfox3, Rce1, Rcor2, Reep2, Rex1bd, RP23-325D10.3, Rpp25, Rps27a-ps2, Rps3a2, Rps6ka5,
Rpusd4, Rtkn, Samd1, Sars2, Scp2-ps2, Scx, Sdha, Sec16b, Selenbp2, Sema4a, Sema6b, Sil1, Slc26a10, Slc7a9, Smg5, Snta1, Snx21, Snx8, Sord, Spin2c, Sptbn4, Sry, Stac, Stard10, Tab1,
Tcea3, Tent5b, Tex264, Tinagl1, Tlx2, Tmc6, Tmem141, Tmem161a, Tmem191, Tnk2, Tnrc6b, Tob1, Tpgs1, Tppp, Trim7, Trnp1, Tsen54, Tspan15, Txnip, Ubap1l, Urm1, Usp30, Wdr74, Zbtb47, Zbtb7b

Down-regulated or lower (250):
Iffo2 Nfkbia Egr3 Cttnbp2nl Gm17828 Hbegf Vma21 Inpp1 Csf2 Hsp90ab1 Pard6b Gcnt1 Psat1 Gm13498 Jak2 Dpysl3 Rasa4 Csf1 Nos2 Xrn1 Rhbg Dusp5 Rem2 Aldh1l2 Klf6
Lancl2 Bmpr1a Tcea1 Dnajb1 Gch1 Morc3 Stk40 Peli1 Tmem106a Pnpt1 Parp9 Igsf9 Sgms2 Fosl1 Gm8396 Gapdhrt Tagln Washc4 Mastl F3 Egr2 BC017643 Cxcl2 Hspa1a Ktn1
Sema7a Ier2 Cep55 GM20671 Gbp7 Clic4 Ifi47 Cdc42ep3 Hspa4 Skor1 Slc38a6 Rnmt Rtp3 Gm9913 Tex14 Pdp1 Krt5 Ncoa7 Nfkb1 Etnk1 Ifih1 Helz2 Ehd3 Dll1 Adamts4
Gm42791 Krt17 Tnfaip3 Atxn7 Gm5844 Acta1 Serpinb2 Tnf Gm15429 Hsp25-ps1 Msn Resf1 Art3 Dpp4 Ddx60 Gm28661 Hspa5 Cxcl10 Hsp90aa1 Cyld Errfi1 Slc7a1 Mocos Fut8 Hsph1
Cx3cl1 Actn1 Noct Ifnb1 Tnfaip2 Gm12663 Hspb1 Eaf1 F10 Stat3 Thbs1 Atf6 Atf3 Rhoq Zfand2a Hspd1-ps3 Cpeb4 Hspa4l Csrnp1 Sik1 Actl7b Tm4sf1 Actg-ps1 Gm18159 Kdm6b
Ciita Serpine1 Bhlhe40 Gbp5 Hsp90b1 Cxcl1 Slfn10 Gm2427 RP24-301F13.1 Gm20716 Stx11 Diaph3 Serpinb5 Gm15542 Enpp4 Ifi44l Wdr1 Gm6368 Myc Cracd Nfkbiz Cish Mxd1 Egr1 Bag3
Uap1 Herc6 Serpinb9b Idi1-ps1 Mier1 Ssr3 Gm6375 Aim2 Gm4841 Hivep2 Ddr2 GM9817 Clasp2 Irf1 Acta2 Ccl2 Vcl Zbed4 Ifit2 Bmal1 Ccl5 Hmox1 Dusp1 Yes1 Neurl3
Bcl2a1a Rap2c Chordc1 Apaf1 Gm11427 Mov10 Zfp36 Elf1 Scarf1 Atad1 Uba7 Csf3 Asns Junb Cald1 Pvr Stmn4 Mcoln2 Ier3 Gm5424 Zbtb10 Hspa1b Vcam1 Acod1 Sdc4
Bach1 Fndc3a Dnaja1 Casp12 Akr1d1 Abcb1b Samd9l Serpinb9 Crebrf Cd44 Fhl1 Bcat1 Lif Aida Gm18748 Mgat4a Fnbp4 Tslp Znfx1 Phlda1 Hsd17b13 Ets1 Gm16380 Fbxo27 Iigp1c
Tpm4 Vps54 Ahcyl Pnpla3 Gm20481 Gm15459 Actg1 Slc4a7 Gm6210 Ripk2 Skil Cmpk2 Efna5 Lypd6b H2-T24 Ugcg Bcl10 Inpp5b Rnd1 Plaur Ptpn12 AI429214 Klrk1 Gm8337 Plk2
